# Rna-Sequence Liver Endothelial Rbpj-Deficent GSE120282 1

Organism: Mus musculus
Source: Enrichr library RNAseq Automatic GEO Signatures Mouse
Set type: genes differentially expressed between conditions of a GEO RNA-seq study

Up-regulated or higher (250):
2900026A02Rik, Abcb1b, Abhd17b, Acer3, Ackr3, Acsf2, Adam12, Adamts1, Adamts7, Adarb1, Adarb2, Akr1b8, Alox12, Angel1, Ap2s1, Apln, Apold1, Arhgap33, Arhgef15, B4galt4, Bahcc1, Bcl6b, Bhlhe22, Bik, Bin1,
Boc, Bora, C1qtnf6, Capn3, Cav1, Ccdc8, Ccl21a, Cct3, Cd27, Cd93, Cdca7, Cdkn2a, Cdr2l, Celf4, Cep68, Cfap20dc, Cgnl1, Cldn5, Clec1b, Clspn, Cmtm3, Cpne8, Csgalnact1, Ctps1, Cul7,
Dctd, Ddah2, Ddc, Ddx41, Dennd2c, Dhrs13, Dmwd, Dok4, Dpysl3, Edaradd, Eef1b2, Eeig1, Elapor2, Emcn, Emid1, Enho, Enpp6, Ermp1, F2rl3, Fam167b, Fam171a2, Fgf1, Fhl3, Fndc8, Fscn1,
Fut2b, Fzd5, Gimap4, Gimap5, Gimap6, Gimap9, Gm10275, Gm2223, Gm9385, Gmpr, Gng11, Gnl3, Gpr183, Gprc5b, Grb10, Gstk1, Gypc, Hc, Hid1, Homer3, Ica1, Icam2, Id4, Ier3, Impdh2,
Itga5, Itga6, Kcnj15, Kcnk5, Kif26a, Knop1, Lck, Lfng, Lgi4, Lmtk3, Lnx2, Lpar6, Lrrc10b, Lrrc3b, Lrrc55, Lrrn1, Ly6g6e, Lysmd1, Maged2, Magi1, Maml3, Man1c1, Map1b, Map4k5, Marcksl1,
Mdfi, Mef2c, Memo1, Mest, Mfng, Micall2, Mgat1, Mpzl1, Mrpl17, Mrrf, Msh5, Mtmr11, Mtss2, Muc4, Myct1, Myzap, N4bp3, Nasp, Nectin2, Nfkbid, Nid2, Nlrc3, Myc, Nop56, Nptxr,
Nup210, Odc1, Pabpc4, Pald1, Pdcl, Pfkl, Pkmyt1, Pkn3, Plau, Plcg1, Plekhg1, Plekhm3, Plpp1, Ppm1j, Ppp1r10, Ppp1r14b, Prcp, Proser1, Prrg3, Ptk7, Ptprm, Pus7, Rab11fip3, Rab3b, Ralgds,
Ramp3, Rasip1, Rasl11b, Rbfox3, Recql4, Reep1, Rflna, Rilpl1, Rnf145, Rnf222, Rpl10a-ps1, Rpl12, Rpl15-ps3, Rpl22l1, Rpl23, Rpl23a, Rpl32, Rpl36a-ps2, Rpl36a, Rpl39, Rps19, Rps7-ps3, Rtl8a, Sack1d, Scamp5,
Scarf1, Schip1, Scn1b, Scn3b, Scn8a, Scnm1, Selp, Sertad1, Sez6l2, Sh3bgrl2, Sh3gl3, Sh3tc2, Shisa9, Ska3, Slc1a5, Slc20a1, Slc22a17, Slc39a10, Slc68a1, Slf1, Smyd2, Snn, Sox11, Spred1, Srm,
Stim2, Stn1, Stox2, Tanc2, Tead2, Tfpi, Thsd1, Tnfaip8l1, Tnk2, Trp53, Trpc3, Tssc4, Ttyh3, Uaca, Ube2d1, Ucp2, Usp10, Vamp1, Vash1, Zap70, Zfas1, Zfp507, Zfp521, Zfp532, Zfta

Down-regulated or lower (250):
2200002D01Rik, 5031439G07Rik, 6030498E09Rik, 9930111J21Rik1, Abcd1, Abhd2, Ackr4, Acot9, Adamts15, Adap1, Adgre5, Adgrg6, Ahnak, AIM1, Ajuba, Akt2, Alcam, Aldh2, Alpl, Angpt1, Aph1c, Arap2, Arl4d, Armcx6, Atp13a3,
Atp6v0e, Atp9a, AU021092, Avl9, B2m, BC030336, Bmper, C1galt1c1, C330018D20Rik, Ccdc141, Ccrl2, Cd200r1, Cd209b, Cd82, Cd84, Cd9, Cdc42ep3, Cdc42se2, Cdh13, Cdh18, Cdk6, Cers4, Ces1d, Chmp1b, Chsy1,
Ciita, Clca3a1, Clec12a, Clec4f, Clec4g, Clec7a, Cmklr1, Coa5, Coro2a, Crebl2, Csk, Cst3, Cyria, Dcaf12l1, Ddah1, Dennd10, Diaph2, Dock7, Dram1, Ednrb, Efcc1, Efhd2, Efnb1, Efnb2, Egflam,
Ehbp1l1, Eml2, Enpp4, Epha4, Epsti1, Esyt1, Eya4, Fabp7, Fam114a1, Fam174b, Fgf12, Fgfr3, Flrt1, Fut4, Fut7, Gbp2b, Gbp4, Gbp8, Gch1, Gja5, Gltp, Gm12537, Gm20605, Gm4735, Gm5431,
Gm7357, Golim4, Gpc1, Gprc5c, Gpx8, Greb1l, Gria3, Gsn, Gvin-ps2, Gvin1, Gvin2, H2-D1, H2-T23, H2-T24, Hacd4, Hey1, Hhip, Hipk2, Hk2, Hpgd, Hpse, Hspa12a, Hspa12b, Htra1, Id2,
Ifih1, Itga9, Jag1, Kctd21, Khdrbs3, Lcmt2, Lgi2, Lman2l, Lmo7, Lrig1, Lrp4, Lsamp, Ltbp4, Ly6a, Lyz2, Mal, Man2b1, Man2b2, Mapk9, Mbd4, Mecom, Megf6, Mill2, Mkks, Mkrn1,
Mlph, Mpp7, Mppe1, Ms4a4c, Msr1, Mustn1, Neu3, Nlrc5, Nptn, Nr3c2, Nrg1, Ntn4, Oas1g, Or2y7, Palm, Pawr, Pde7b, Pdgfd, Pdlim3, Peg3, Pfkp, Phf24, Pi16, Pitpnm1, Plaat3,
Plac8, Plagl1, Pld1, Plekha2, Plekhb2, Prex2, Psen2, Psmb8, Psmb9, Psme2b, Ptafr, Ptger2, Ptgfrn, Qpct, Rab19, Rab27b, Rab29, Rab32, Rasa3, Rasgrf2, Rbpj, Reck, Ren1, Rerg, Rfk,
Rnaset2a, Rnf152, Rras2, Sdc1, Sec22c, Serpinb9b, Slc12a7, Slc37a1, Slc40a1, Slc45a3, Slc45a4, Slc9a6, Slco2b1, Slco4a1, Slmap, Smad6, Smad7, Sox17, Spint2, Spn, Sprr2a1, Sprr2a2, Sprr2b, St3gal5, Syt7,
Tbc1d1, Tgfbi, Timp3, Tm7sf3, Tmed10, Tmem100, Tmem123, Tmem47, Tmsb4x, Tnfrsf11b, Tnfrsf21, Tnfsfm13, Ubxn2b, Unc13b, Usp2, Utrn, Vegfc, Wdr11, Wnt9b, Zbtb6, Zfp58, Zfp697, Zfp748, Zfp874a, Zfp950

Study: GSE120282
